Organism: Homo sapiens
Source: Enrichr library Sciplex Drug Perturbation Signatures 2025
Set type: genes differentially expressed after treatment with a drug or compound
Resource: https://jaspar.elixir.no/

Up-regulated or higher (500):
CLN6, SLC25A43, RPL30, FLNA, PCNX4, DNAH14, EFL1, TMTC2, SPPL2A, AAK1, RPS15, LDLR, ALCAM, VMP1, GTF2IRD1, EHMT1, ZRANB3, AREG, USP8, RALGAPA2, LHFPL2, GSR, EZH2, VANGL1, SYNPO2,
CCT4, RPLP2, MRPL13, SET, PPM1H, VAV3, NAP1L1, RPL23, TRIM37, ZMIZ1, EEF2, PSPC1, CHST15, HS6ST3, SLC33A1, REV3L, VAC14, TRIO, RBM47, STIL, TRA2A, PLEKHA5, TMEM87A, CRK, LAMTOR1,
RPS19, WWP1, WDR43, EIF4E, RPL8, DTNBP1, NSD1, TRIM33, PABPC1, GSN, RPL18, PRKDC, PRPF3, SPG7, DNAJC5, SLC7A11, PTK2, EVL, CHD4, IQSEC1, ZNF292, METAP2, OXA1L, TSLIG1, LRRC58,
SLC25A13, FHIT, ABL2, THOC2, RPS29, LRBA, HECTD4, ZSWIM5, FYCO1, COA1, VPS13C, TBC1D9, IMMP2L, TULP4, CASK, DTNA, WWOX, STAU2, GDNF, KIAA1217, INO80D, GALNT11, SYT1, SRPK2, CNPY2,
ZFHX3, GRHL2, ATP9A, RNF103-CHMP3, DHDDS, RPL21, ERC2, APPBP2, LRPPRC, CDC14A, ARMCX5-GPRASP2, RUFY1, RPL12, SEPTIN9, METTL16, MACC1, GABPB2, VPS8, PRR14L, MYO19, NFE2L2, CD24, PLEKHA8, CLTC, NTN1,
ATP1B3, VEZT, NCOA3, ANKS1A, KIF18B, SFMBT2, PGM2L1, COBLL1, SMG5, SPTAN1, CHD7, NHP2, BRD4, USP54, NAA50, DYM, MSH3, GABPB1, SETD5, BOD1L1, ILF3, SRRM2, IER5L, ADNP, YARS1,
NMRAL1, USP24, ANKRD11, WDR73, DHX9, NSMCE2, ARHGEF3, CTNNA1, MDM2, PTPN11, DIAPH2, TOP1, HDLBP, ACSS3, KRT18, RPL14, HOMER2, SUMF1, CDC27, PLCB1, GEN1, ANO10, ANP32B, SLC30A5, PFN1,
CYP24A1, JPT1, PHB1, CCNI, SEC16A, PUS7, CDK13, LAMP2, PRXL2A, TCERG1, BRIP1, INVS, MLXIP, GSTO2, RPL31, RAB10, SFPQ, PUM3, BCAR1, RPS21, AK1, ACTN1, FTH1, ZNF26, PLPP1,
GSE1, PRKRIP1, MAP3K9, RPLP0, EEIG1, AFG2A, KCNK6, GPHN, SMIM44, UBE2G2, PCDHB16, EIF3H, BMP7, SMG1, EEF1A1, XPOT, SLC4A2, SUCO, DCAF7, MACROH2A1, RPL28, CCDC47, RAB7A, ARID1A, AXIN2,
NUFIP2, MECOM, TCF12, VGLL4, CCDC6, LRMDA, KPNB1, PRC1, EPS8, MBOAT7, EIF4B, TPR, RPN2, RABEP1, ZFAND3, UQCRC2, USP36, NAALADL2, DLG1, IRAK1, KHDRBS1, CSNK2A2, S100A10, DGKH, RAD51C,
RPS3, AARS1, KANTR, HEXB, DRAM1, EIF3A, GALNS, TSC22D1, TUBA1B, SLC6A4, ARHGAP5, RPL37, CALR, RPL7A, MAD1L1, GANAB, MARCHF7, HOOK2, TBCD, ZNF644, SLC39A11, VAV2, ZNF703, ARHGAP10, CLTA,
RSL1D1, RABL6, XPO6, CLDN7, HSP90AB1, ATP2C2, CANX, PRRC2C, RPS6, ZNF148, TTC3, HEATR6, CTSA, SLC7A1, MAPK14, RPL37A, HSP90B1, AZIN1, RPL6, NCKAP1, HNRNPLL, EPHA6, HSPA9, RRBP1, PLOD1,
STARD10, SERINC5, ASAP1, RPL13A, RPL18A, TOMM20, NRCAM, RPS7, STRBP, UBE2R2, DNAJC11, MAPKAP1, CYP1B1, HILPDA, HS2ST1, CHD9, VWA8, JMJD1C, MYO9A, CYBA, MAP4, P4HA1, PCNP, ITFG1, SAE1,
PDS5A, SPAG9, FUT8, MIPEP, ZBTB38, NOL10, MAP4K4, CDC73, DENND1A, ABI2, UGCG, OAZ1, MEIS2, ADISSP, SUGP2, EML5, AVL9, CEP350, SLC3A2, OLA1, ARID5B, RPL3, COLEC12, EIF2AK3, TUBGCP5,
SND1, RPS5, ACTG1, ZKSCAN1, TNPO1, KDELR1, RPS8, PRR11, GNPDA1, S100A14, TLE4, ENOX2, HM13, IARS1, UBTF, DDIT4, CUX1, RPSA, TMEM135, RPS9, UBAP2, USP32, NMD3, EXOC2, ZNRF3,
SF3B1, RAD21, MYO6, ENC1, CA4, FAM91A1, RPL35A, ZFR, RPL11, CSE1L, SIAH2, SLC35F6, EEF1D, PRSS23, DST, AP3D1, RNF43, LRIF1, LARP1, ATXN2, ATXN2L, HNRNPL, GRAMD1A, RPL38, TANC2,
CFDP1, PTGR1, VHL, CELF1, PA2G4, LRCH3, RACK1, MYO1B, GART, CDC42BPA, ACBD6, TNPO3, CSDE1, TUBB, RHOBTB3, TRPM7, LONRF2, HUWE1, CENPB, NPM1, CPNE3, SCRN1, PTRH2, DDX54, KIAA0232,
EPCAM, CMTM8, SLCO3A1, APP, FNBP4, EEF1A2, FNDC3A, ATXN10, KRT8, SMG6, TFAP2A, RBM6, SLC44A1, EIF3E, RABGAP1, RERE, FRMD5, TBC1D5, GOLGA4, ARID2, SMARCA4, UBL4A, CPA6, BPTF, DCLK1,
NCEH1, APRT, RPS16, MROH1, NR2F2, PLCG1, DAGLB, IREB2, ARL8B, ECI1, CENPP, GTF3C2, KMT2A, EML4, PSMB5, PARD3B, CD2AP, DIDO1, NDUFB9, CHLSN, UVRAG, RPS2, SCD, MTCH2, ATF7IP,
RBM15, TBC1D16, GSK3B, ATP1B1, FAF1, RBMX, MTDH, FBXL5, MIB1, AHCYL2, ERC1, STC1, CTBP2, XBP1, PDIA4, SLC9A2, NCAPG2, TLK1, PRPF8, TTC17, STX8, CDYL, DDX17, TTC28, SLC25A25

Down-regulated or lower (495):
GLRA3, RBL2, TGFB2, SULF2, GLO1, MACF1, MON2, PRKAR2A, SACK1B, PPDPF, RTTN, FNDC3B, MPHOSPH8, SLC1A5, GALNT2, CLU, LRP10, BCAS4, APBB2, RUFY2, PTPRK, ZNRF1, LRP1B, CEP15, TTC39C,
ZNF394, MAP3K3, ABHD17B, NCOA4, ABCA12, SIPA1L2, DPP3, CA12, MYO1E, ARHGAP24, DNMBP, LMNA, PRKCH, MLLT3, PERP, SLC24A3, TAPBP, HELZ2, ARHGAP26, TNFRSF11B, FXYD3, DOP1B, GRN, NRG3, KDM5B,
BCAS3, TOP2B, IGFBP5, HNRNPA2B1, PSEN1, CCND1, RHPN2, CPT1A, TFDP2, PARD3, PITPNC1, BTG1, LAPTM4A, WASL, RNF213, NR3C1, PGR, ITGB6, AHNAK, PRKCE, SMIM14, MUC16, DOCK1, FOXK1, DCAF6,
USP9X, KITLG, DAAM1, MUSK, LITAF, MYO16, MAML3, RAB31, CMIP, TMED8, GNAQ, PDPR, MAGED2, PSMD6, ANXA2, NR1H2, CALM2, PRRT3, TM7SF2, UBL3, CUL3, PLK2, ZBTB20, ARHGAP35, SCUBE2,
CELSR1, KDM4C, CTNND2, DNAJC22, NECAB1, SYNE2, THRB, SLC11A2, CD44, CREBBP, DNM2, ABHD2, MPP2, KLHL5, ZNF217, ARID4B, ADIPOR2, WAPL, YWHAE, MSI2, SHANK2, FAM222B, PLOD2, AOPEP, HMCN1,
RPS25, MGP, STX5, EPS15, SFXN2, UBR2, STAT3, MMADHC, CCDC125, KDM6A, UBXN7, TPD52L2, CAV1, DEPTOR, PTPRA, SYT12, SERINC3, BAG1, SEMA3C, WIPI2, ARHGAP21, ERBB4, NXNL2, DCDC2, TMEM164,
UBB, ELOVL6, FIS1, YIPF4, SLTM, PARD6B, ST3GAL1, RAD51B, WIPF1, CCND3, TMCC1, ADAMTS19, JAK1, PTPRE, CELSR2, RAP1GDS1, NEBL, UBC, GNAS, PSMD12, FZR1, ICA1, CACNG4, HDGFL3, CCN5,
DPYD, RNF24, SRGAP2, HSP90AA1, EPB41L1, HEBP2, JARID2, GAPDH, STMN1, SNX29, POLR2A, CTSD, CHD6, ARID4A, RFX7, NRIP1, PPP1CA, GALNT10, CLDN3, ESR1, IRS2, MALRD1, PIP4K2A, ATXN7, EIF4G3,
BRWD1, IP6K1, N4BP2L2, MAP3K2, NIPBL, MAST4, RERG, LURAP1L, KCTD3, UBP1, TP53, NPAS3, HERC4, GFRA1, MYO5A, STAG2, CCDC170, DSCAM, ENO1, ERBB3, SIDT1, FLNB, WWC3, NPNT, PREX1,
COX6C, RNF13, CEMIP2, ELP2, TIAM1, GREB1, SLC38A1, HS6ST1, RAPGEF1, NEO1, SEMA3B, EPHA4, SPATS2, PPM1D, FANCC, RPS6KB1, RNF38, CCSER1, STIM2, THSD4, SH3BP5, ABTB2, CLIC4, EMP2, EAPP,
ENPP1, PPM1G, CNKSR3, AGR2, CRYBG1, SMYD3, HIPK1, MORF4L2, GAPVD1, DSPP, PAPSS2, FOXO1, TAGLN2, KIAA0513, SERPINA3, HACD3, LOC112694756, LRRFIP2, TET2, RUNX1, NALF1, CALCR, TMEM64, MED13L, TNRC6B,
CXXC5, SMAD3, AUTS2, RBPMS, SIN3A, GALNT6, HS3ST3A1, PCED1B, RHOD, QSOX1, CLSTN1, CD9, ADGRV1, PRKCA, NCOR1, CAPN8, SIK3, LDLRAD4, RTN4RL1, PMEPA1, PAFAH1B1, WDR59, CREBRF, LPP, PPP3CA,
ATXN1, TAX1BP1, ESYT2, RNF19A, FAM13B, FBXL20, ITPRID2, IRS1, BCL2, MIDN, IER3, TMPO, CASZ1, RPS6KA5, PPP1R13B, BSG, ZNF652, CFAP161, SLC39A6, SVIL, SOS2, CAMK1D, FOXP1, RASSF8, PLXNA4,
OSBPL9, H1-10, RDX, ELOF1, HEATR5B, EPB41L5, TMSB10, SYNJ2, TRIP12, TRPS1, LY6E, COX8A, WSB1, RPRD1A, H3-3B, USP3, NFATC2, SRSF10, BMPR2, CRIM1, PKM, NCAPD2, EXOC6B, PATJ, ASCC1,
BCAS1, BBX, DOCK4, QKI, INSR, NUMB, IGF1R, SLC12A2, PTPRG, POTEF, AKAP9, PHLPP2, DSTN, BAG3, GAN, GLG1, S100A13, VPS13B, SHISA9, GCC2, STX6, VPS72, NCAM2, ZER1, STXBP5,
NT5C2, ATXN3, TMEM150C, FOXO3, COL4A5, SNRPD2, NEDD4L, ATAD2, NECTIN2, FAM117B, FAM174B, PRLR, ATP2A3, ARB2A, TMBIM6, GPD1L, PAWR, SHARPIN, VCP, CLSTN2, ANK3, SLC4A10, UTRN, FHIP2A, ARFGEF1,
ITGB5, PCSK6, SASH1, SLC7A2, CFAP44, CADM1, PDZRN3, TLK2, HSPH1, SDK1, KPNA6, TANK, FBXL17, RMND1, TRIQK, TMPRSS4, BASP1, ATP8B1, ITM2B, SLC4A7, PLEC, FREM2, SYAP1, LLGL2, ABAT,
CYRIB, ARL15, HECW2, JUP, SRGAP1, ATG13, KYNU, ATOSA, TOM1L2, CDK19, PXDN, MYOF, CCNY, NRBP1, KRT19, SLC38A12, HERC1, NHERF1, ECE1, MTSS1, LNX1, GPATCH2, HSPB1, TUBD1, USP7,
TBL1XR1, TFF3, PPP2R5C, INPP4B, SYTL2, TACC1, LCOR, PIK3CA, SPOP, TJP1, SYDE2, RASAL2, WWC2, ENTREP1, SYT10, PACS1, RB1CC1, STC2, ELAPOR1, AGO4, PAN3, VASP, HIVEP3, TCF7L2, ADGRG6,
PARP1, RNF150, SKA2, CD55, TFF1, MBTPS1, SGCG, IFI6, GPRC5A, FGF12, SPTBN1, GATA3, PGCKA1, RAB40C, GPC6, TAB2, FOXK2, THADA, PBX1, SLC38A2

Gene list: MCF7 ENZASTAURIN 10UM 24H
